Organism: Homo sapiens
Source: Enrichr library LINCS L1000 Chem Pert
Set type: genes differentially expressed after treatment with a drug or compound
Resource: https://clue.io/

Up-regulated or higher (102):
ABR, ACTL6B, ACTN2, AFF1, AGPAT2, AIRIM, AKR1C2, ALDH3A1, ALDH3B1, ALDOB, ANK1, ANKRD12, APOL5, ASRGL1, AURKA, BAG4, BBLN, C5, C6orf62, CAPRIN1, CASKIN2, CCNA2, CD320, CD40, CD81,
CDH3, CDHR1, CEP135, CEP68, CEP97, CLDN7, CLEC7A, CLN3, CLU, CNOT3, CNOT8, CNTN1, DKFZP434A062, DNMT3L, DTL, EIF5A, ENSA, EP300, EPS8, ERLIN1, ESR1, EXOSC4, FADS3, FAM149B1, FASTKD1,
FDFT1, GBE1, GGCX, GLO1, GOLGA2, HMGA2, HSPH1, IFNA14, IGHM, INF2, IRS4, ITGB3, LINC01565, MELK, MIA2, MTCL1, NPBWR2, NPM1, NR2E3, NR2F6, NRG1, PHGDH, PHKB, PLXDC1, PLXNA1,
PMP22, PMPCA, PNLIPRP2, PODXL, PPP1R14B, PRB1, PRY, PTK2B, PVALB, PVR, RARB, RIMS2, RNASEH2A, RPA2, RRAGA, RRP1B, SH3BP5, SIKE1, SMC1A, SRPK3, SSTR3, ST3GAL6, SYNGR3, TBC1D1, TRPV6,
ULK2, WASHC3

Down-regulated or lower (41):
AKR1C1 APBB2 ARPC2 ASB9 ASMT ASS1 ATXN3L B4GALT7 BAD CACNB1 CAMK2A CBS CHRD DCAF8 DNAJC15 DNASE1L1 DOCK9 EPB41L2 EYA2 FKBP1A H2BC8 HEMK1 HLA-F-AS1 IDH1 IL16
KAZALD1 KIAA0509 KRT19P2 L1CAM L1TD1 LOC644450 OPCML PLEKHH3 PTPN12 RASSF2 RGS10 SLC27A3 TP53BP2 UBE3C UGDH ZNF821

Gene list: CPC006 PL21 6H-bay 11-7821-10.0
